Perturbed factor: TLX1 (DataSet_01_246)
Organism: Homo sapiens
Source: KnockTF
Method: differential expression after knockdown or knockout of a transcription factor or cofactor; direction is not given

Most changed genes, in the source's order (500):
TLX1, DAB2IP, CHDH, PJVK, CCR4, ADGRG1, RXRA, SAR1B, LOC442421, TOP1MT, CSGALNACT1, DNTT, ZNF683, IL7R, SVOPL, IGLL1, OR2AG1, TERT, CLEC18B, IL6R, CYTH4, LOC389043, TSC22D3, RAG1, PIGM,
CXCR3, TSHR, ATP6AP1L, FRMD4A, SRPK2, MYO1F, ARPP21, ITGB7, CYB561, PTPRU, FBLN5, PTP4A3, LOC100335030, SLURP1, NUMBL, RDH10, POLR3E, GPR65, RAG2, BIN2, FNDC11, FLJ45079, PLEC, TK2, YWHAH,
GNB1, CTTNBP2, IDH3A, OGN, IQSEC1, RSAD2, LINC01122, TAMALIN, LOC389033, RFLNB, PTCH2, ALYREF, SNAI3, C16orf90, GPA33, LOC643837, DMTN, PRKCQ, NCR2, TMEM71, IRS2, JAKMIP1, POU2AF1, TMC6, WNK2,
TMT1A, PITPNM2, CXCR6, P2RX7, IQCN, MLC1, MZB1, CCR8, MAP3K8, XPR1, CDK5R2, GCHFR, EPHA1, CTSH, LSM14A, SMAD6, FXYD2, BCL3, TIMP2, PACS1, GAS7, RASA2, LBH, NDUFA5, SH2B2,
THUMPD1, RARG, PFKFB4, ATP11C, SLC29A1, DUSP9, LPAR5, ACKR5, PXYLP1, PRKDC, IGSF9, GML, C11orf21, TMEM50B, MGAT3, GCNT1, GBP2, ID3, CD248, RORA, SCAMP1, GBA2, RENBP, FRRS1, NUDT15,
HIC1, STX1A, MAP1A, CCDC138, MAF, C11orf96, AFG2A, YJEFN3, LIG4, RFX8, CYP4F8, SEC63, ABTB3, ACTG2, G3BP2, PLXNC1, LOC100130238, RCAN1, ITGA6, SLC7A11, PREX1, IFIT1, TRAPPC2, EVI2A, SHQ1,
TSPAN32, NOTCH3, FAM216A, DRC9, GADD45B, TNFRSF4, DIP2C, MMP25, AGTRAP, RAPGEF5, MYPOP, TLR7, IL2RB, LDLRAD4, CD38, VCL, PRR11, CNNM3, CD1A, TIMP1, PTPRN2, SNAI2, TFDP2, ICAM4, NPB,
ATP2A1, DNMT1, LRIG1, BCL9L, TMEM63A, SLC71A1, LMNB2, SCN3A, HUS1B, C1RL, NDUFAF2, CTSG, CD27, MYBL1, ZHX1, TCF12, ANXA6, INPP4B, ANXA3, XPOT, PTPRC, FLOT2, HPCAL1, USP38, CSRP2,
BMF, HBEGF, APOLD1, PTPN3, WBP1, PLEKHH3, ODC1, UMODL1, IRAG1, EMP3, RAD51AP1, PIF1, GXYLT2, HIPK3, HCG11, RIPK4, MAD1L1, RASGRP2, PRAM1, F2RL2, EGFL7, SGSM3, TTC7A, TNFRSF8, NANOS1,
EHBP1L1, DOK4, RASAL3, PROP1, GPR150, ANKRD46, MAP6D1, TTC13, UNC93B1, ZFP36L2, GDAP1, SLC39A6, SIT1, RPL13AP17, DHTKD1, MINDY1, SHKBP1, WASF1, IKBKE, KIRREL2, NLRX1, PCGF5, GDF11, GPR162, FGR,
CEACAM21, DOCK3, MTRFR, RPGRIP1L, ATL1, DOK2, VWA1, POLD3, RUNX3, KCTD19, ANTXR2, PAFAH2, CEP70, TUSC1, MYO1G, SLC35F3, FCMR, MFAP4, IQGAP3, MAL, DISC1, ELFN2, PGRMC2, RGS18, FAM107B,
CLCF1, TIPE2, MYC, GRK6, KAT14, UHRF1, GOLGA4, RINL, ACP7, LTBP3, DISP2, MMP17, GMPPA, SLC2A14, G6PD, ZNF358, CD7, CD2, CD3G, BAG3, SNRNP27, BACH2, CHST12, CNR2, RGCC,
NUDT8, CCDC78, TRAF1, CTRB2, PTH2, ZNF513, APBB2, FGFBP3, MCOLN1, ALDH3B2, IFNL1, DDIT4, ABL1, SOAT2, PAWR, CTSS, CREM, NUDT19, CLPTM1, IGFBP6, SH3BP5, IRF7, CFH, SUN2, ASL,
IRS1, FERMT3, PPM1M, DHRS1, ABCC5, PIM2, PLEKHA1, MTA3, TNRC6A, GPR18, RBM38, CEBPD, CXCR5, EVI2B, PLXNB1, LRRC28, CD86, UTS2R, CDC42EP5, CCDC92, SNORA71A, RFX2, RUVBL2, CRTC3, PCTP,
PLOD1, LDB1, NHLH2, NOL3, IKZF2, ALCAM, MRPS6, PUM3, TNFRSF21, MTERF3, CCNJ, ARHGAP18, SLC16A5, JUND, PYROXD2, TRIM34, NEURL2, SP8, CASTOR1, NAALADL2, TLR5, FMNL1, FAT1, ADAP1, BMP1,
LOC606724, SH2D1A, PDLIM2, SELL, PATL2, SPRED2, ACY3, IRX3, GPR146, MAFK, CTSW, WDFY4, CFHR3, CXXC4, MOGS, HIF1A, PFDN6, SMPD3, CCR9, NEIL2, SLAIN1, TMEM106A, ADCY7, PRR25, NCKAP1L,
VSIG10, LRRC2, SYNGR4, ARHGEF39, PGGHG, RGL2, DUSP1, EMP1, PDLIM7, SYTL1, SS18L1, SFTPA2, NR1H2, RUNDC1, NT5M, TSPAN5, USP20, L1TD1, PALLD, P2RX4, ANTKMT, CCDC112, SIPA1L2, CISD3, ACBD4,
CAPN1, SMIM3, LGALS1, DPF3, EMC9, LOC283693, RGS9, NAPRT, ICMT, ADD1, SATB2, VPS39, CLDN9, NCAPD2, UCK2, CORO1A, ALKBH6, TFAP2E, CTNNA1, VPREB1, GYPE, TNFRSF12A, IL10RB, ABAT, GMCL1,
LCP1, ANXA1, CD244, NAA40, EPCIP-AS1, ADHFE1, DAP3, SNAPC1, MYO7B, ENPEP, JCHAIN, ZNF843, RIPOR1, LINC02897, TYK2, RALB, TCEAL1, SLC16A6, AP1G2, CDCA3, MEGF6, PLP2, ARHGAP30, ALDH3A1, MIR155HG,
SCARF2, PPP1R14B, SPSB4, DLEU1, CD72, PFKM, REG4, ZBTB7C, SEC24B, SALL2, CSF1, SCGB3A2, HAGHL, EXOC2, VPS13D, GOPC, MIX23, KREMEN2, ZNF205, PLEKHG3, NIBAN2, SAFB, EARS2, CHRNA3, HIVEP3
